Organism: Homo sapiens
Source: Enrichr library LINCS L1000 Chem Pert
Set type: genes differentially expressed after treatment with a drug or compound
Resource: https://clue.io/

Up-regulated or higher (24):
- ANOS1 (anosmin 1)
- AP1S2 (adaptor related protein complex 1 subunit sigma 2)
- APOC1 (apolipoprotein C1)
- ARHGAP29 (Rho GTPase activating protein 29)
- CDH6 (cadherin 6)
- CLDN10 (claudin 10)
- CP (ceruloplasmin)
- CRYL1 (crystallin lambda 1)
- CYBA (cytochrome b-245 alpha chain)
- FCGBP (Fc gamma binding protein)
- GRIA2 (glutamate ionotropic receptor AMPA type subunit 2)
- LOX (lysyl oxidase)
- MDK (midkine)
- MMP7 (matrix metallopeptidase 7)
- PAX8 (paired box 8)
- PLAT (plasminogen activator, tissue type)
- PLCB1 (phospholipase C beta 1)
- RETREG1 (reticulophagy regulator 1)
- SERPINB6 (serpin family B member 6)
- SNHG32 (small nucleolar RNA host gene 32)
- TCIM (transcriptional and immune response regulator)
- TYRP1 (tyrosinase related protein 1)
- YTHDF1 (YTH N6-methyladenosine RNA binding protein F1)
- ZMYM2 (zinc finger MYM-type containing 2)

Down-regulated or lower (44):
SLC27A2, TMEM158, SERPINF1, PLA2G2A, ACTG2, CRH, NR2F2, IGHD, ADIRF, ENPP2, VCAN, S100A8, COL5A1, HLA-DPA1, FST, ETS2, CEACAM6, VDAC1, HTRA1, CSTA, DACT1, IGL, HLA-DPB1, IGF1, MYB,
COMP, SERPINB2, TARP, IGHM, IFI30, HLA-DRA, FASN, AZGP1, OLFM4, GZMB, STS, KRT15, IFI16, AEBP1, CLC, PIP, GNLY, PHLDA1, CD74

Gene list: LJP009 HEPG2 24H-PF 573228-3.33
